Gene list: Estrogen-Receptor Mdm2 Inhibition Cdk4 GSE140758 4
Species: Homo sapiens
Database: Enrichr library RNAseq Automatic GEO Signatures Human
Study: GSE140758
Set type: genes differentially expressed between conditions of a GEO RNA-seq study

Up-regulated or higher (250):
AAMDC, AC004057.1, AC099535.4, AGPS, AGR2, ALDH3B1, ALDH3B2, ALG8, ANO1, ANXA2, AQP3, ARF5, ARHGDIB, ARHGEF2, ARL6IP5, ARMCX1, ATP1B1, ATP6V0C, AZGP1, B2M, B3GALT4, BEX2, BEX4, BMI1, BMPR1B,
BNIP3L, C16orf89, C1orf115, C1R, C1RL, C9orf152, CAMK1, CAPG, CAST, CBLC, CCRL2, CFB, CHMP4B, CISD3, CLGN, CLNS1A, CNN3, CNTNAP2, CPB1, CRABP2, CREB3, CRMP1, CST3, CSTA, CTDSPL,
CTSZ, CYB5R2, DAPK1, DAPP1, DCDC1, DEDD2, DNAJC1, DRC11, DUSP6, DYNLRB1, ELL2, EMC10, EPHX2, ERAP2, ERCC5, FADD, FAM114A1, FAM3B, FBXL5, FCGRT, FKBP10, FN3KRP, FOXA3, FOXI1, FXYD5,
GALM, GASK1B, GFOD3P, GGT6, GNA15, GNAI2, GNG5, GPS2, GPX1, GSTP1, H3-3A, HGSNAT, HLA-B, HLA-C, HLA-DPA1, HLA-DPB1, HNMT, HOXC6, HSPA1A, HSPA2, ICE2, INTS4, IPO9, IRF2, IRX2,
ITGA6, JMJD8, KCTD21, LAMB2, LCP1, LGALS1, LGALS3BP, LPAR1, LSM12, LTF, MAGED2, MAP2K4, MAPK13, MDK, MGST3, MICAL2, MKNK2, MMP24OS, MPZL1, MRPL21, MT-ATP8, MT-ND6, MTARC2, MTATP6P1, MUC1,
MYL9, MYO7A, NAPA, NARS2, NAT1, NDUFC2, NDUFV1, NFIA, NFKBIA, NIBAN1, NME4, NPAS2, NR2F2, NRSN2, NSFL1C, P3H3, P3H4, PAK1, PARP3, PCBD1, PDE6B, PDLIM1, PDZK1IP1, PEA15, PFN1,
PHYHD1, PLAAT4, PLEKHS1, PMF1, PNPLA4, POLR2J3, PRAME, PRKACB, PRSS8, PSMB8, PTK2B, PTMA, PTMS, PXMP4, PYCARD, RAB34, RAC2, RAMP2, RASSF6, REPS2, RIPK3, RNASEK, RNF167, RP11-124L9.2, RP11-166N6.3,
RP11-466H18.1, RP11-543E8.2, RP11-903H12.5, RP4-803A2.1, RPL26, RPL9, RPS4X, RPSAP28, RPSAP31, RSF1, RTN4, SCARA3, SCNN1A, SDHAF3, SERINC2, SLC28A3, SLC30A8, SLC44A4, SLC7A8, SMIM31, SNPH, SNRPN, SORBS2, SORD, SOX9,
SPARC, SPATA32, SRARP, SRP14, SRP9, ST6GALNAC2, STAT3, STAT6, STEAP4, TACSTD2, TC2N, TCEA3, TCEAL8, TCEAL9, TEAD2, TFAP2A, TFCP2, TGFBR3, TMBIM1, TMEM98, TMPRSS3, TMT1A, TNFSF10, TNFSF12, TNFSF13,
TNNT1, TNS2, TRAK2, TRIP6, TSPAN1, TXNDC11, UBA7, UBE3A, UNC93B1, VANGL2, VAV1, VPS35L, VSIG2, ZBTB18, ZBTB4, ZFP36L1, ZG16B, ZNF358, ZNF385A, ZNF518B, ZNF655, ZNF671, ZNF672, ZNF747, ZPLD1

Down-regulated or lower (250):
A4GALT, AADAT, AARS1, ABCA12, ABCA5, ABCC3, ABCG2, ABHD17C, ABTB2, AC011330.5, AC096949.1, AC241585.1, AC245100.1, ACAD8, ADGRG6, ADGRV1, ADRA2C, AGAP2, AJUBA, AK4, AL589743.1, ALDH1L2, AMIGO2, AMOTL1, ANKRD18A,
ANKS6, AP4B1, APBA2, APPBP2, AREG, ARL4A, ASNS, ASNSP1, ATP11B, ATP8A2, ATP8B2, AVL9, B3GALNT1, B3GALT5, BCAS2, BCAS3, BEND7, BMP7, BRIP1, CA4, CACNG4, CBX2, CD55, CDC42BPA, CDH3,
CDV3, CDYL2, CGREF1, CHD7, CHN1, CHST11, CLCA2, CLTC, COG4, COL18A1, CPE, CTC-575D19.1, CTNND2, CYP1B1, DCPH1, DDHD1, DDX43, DEF8, DENND1B, DHFRP1, DKK1, DLX1, DOCK6, DSCAM, DTD1,
DTNA, DUS2, E2F6, EEF1A2, EEIG2, ELOVL7, EMB, FAM184A, FAM231D, FGFR4, FIBCD1, FOXD1, FREM2, FYTTD1, FZD3, FZD4, GABARAPL2, GALNT3, GGH, GLB1L2, GNB4, GPR143, GPT2, GRIK3, GSE1,
GTPBP4, H2BC21, H3C10, H3C6, HCN2, HEATR6, HENMT1, HIF1A, HIPK1, HMGCLL1, HOMER1, HOXC13, HS6ST2, HSP90B1, HYOU1, IARS1, IGF2BP2, INTS2, IRX3, IRX4, IRX5, KCNK1, KCNK5, KCTD3, KLHL36,
KRT80, KYNU, L1CAM, LHX1, LTBP1, ME1, MET, MICAL3, MMP16, MSANTD4, MTCL1, MTHFD1L, MTHFD2, MTSS2, MYC, MYO1B, MYO5A, N4BP3, NBPF9, NCOA3, NECAB1, NELFCD, NEO1, NETO2, NRCAM,
NT5E, NUP210L, PACSIN1, PAPSS2, PCDHA11, PCDHA12, PCDHA6, PCDHB2, PCDHB3, PDLIM5, PFN2, PGR, PHF2P2, PHLPP2, PIEZO1, PLOD2, PLPPR5, PLXND1, PODXL, POGLUT2, PPM1D, PPP2R2C, PRKD3, PRMT6, PRNP,
PRTG, PSMD6, PSMD7, PXDN, RAB39B, RAP2C, RDX, RHOBTB3, RIMS4, RIOX2, RMND1, RNF114, RNF152, ROCK2, RP11-157G21.2, RPS6KA2, RPS6KB1, RTL8B, RUMY2, SACK1A, SAMD11, SCAND3, SDK1, SDK2, SEL1L3,
SEMA3E, SFMBT2, SH3BGRL, SH3BP5, SHISA2, SHROOM2, SLC24A3, SLC46A3, SLC4A10, SLC7A11, SLC7A2, SLC7A5, SLC9A2, SNHG33, SOX3, SPATA18, SPECC1, SPTSSB, STX16, SYNPO2, TDRD5, TGFB1, TMEM178B, TMTC1, TRIM33,
TRIM37, TSPYL5, TTC23, TUBD1, UBE2E2, USP32, UST, VAPA, VGF, VPS13C, WASF3, WDR59, WWC2, YARS1, YBX3, ZFP36L2, ZFP90, ZIC2, ZIC4, ZIC5, ZNF229, ZNF331, ZNF516, ZNF778, ZNF879
